OLAPARIB
Homo sapiens, PTMsigDB

Category: sites that change under a drug in P100 assays

Proteins with sites that go up (48):
- AJM1 (apical junction component 1 homolog): S109 up
- ANAPC1 (anaphase promoting complex subunit 1): S688 up
- ARHGEF12 (Rho guanine nucleotide exchange factor 12): T736 up
- ASF1B (anti-silencing function 1B histone chaperone): S198 up
- ATAT1 (alpha tubulin acetyltransferase 1): S276 up
- ATRX (ATRX chromatin remodeler): S316 up
- BIN1 (bridging integrator 1): S331 up
- CCDC8 (coiled-coil domain containing 8 subunit of 3M complex): S142 up
- CDC42BPB (CDC42 binding protein kinase beta): S1690 up
- CENPC (centromere protein C): T130 up
- CEP170 (centrosomal protein 170): S359 up
- CNOT12 (CCR4-NOT transcription complex subunit 12): S672 up
- CTNNB1 (catenin beta 1): S552 up
- DDX46 (DEAD-box helicase 46): S804 up
- DNMT1 (DNA methyltransferase 1): S143 up
- DSTN (destrin, actin depolymerizing factor): S3 up
- ENSA (endosulfine alpha): S83 up
- FBL (fibrillarin rRNA 2'-O-methyltransferase): S124 up
- GFPT1 (glutamine--fructose-6-phosphate transaminase 1): S261 up
- H1-3 (H1.3 linker histone, cluster member): T147 up
- HDGFL2 (HDGF like 2): S652 up
- HERC2 (HECT and RLD domain containing E3 ubiquitin protein ligase 2): S2454 up
- HNRNPK (heterogeneous nuclear ribonucleoprotein K): S216 up
- INPP5F (inositol polyphosphate-5-phosphatase F): S123 up
- KAT7 (lysine acetyltransferase 7): T88 up
- KHSRP (KH-type splicing regulatory protein): S480 up
- KLC2 (kinesin light chain 2): S610 up
- LIG1 (DNA ligase 1): T195 up
- METTL14 (methyltransferase 14, N6-adenosine-methyltransferase non-catalytic subunit): S399 up
- MIDEAS (mitotic deacetylase associated SANT domain protein): S923 up
- MYO9B (myosin IXB): T1346 up
- NDUFV3 (NADH:ubiquinone oxidoreductase subunit V3): S105 up
- NKTR (natural killer cell triggering receptor): S379 up
- NOL7 (nucleolar protein 7): S133 up
- NUCLEOLIN (nucleolin multifunctional protein): S67 up
- PAK2 (p21 (RAC1) activated kinase 2): S141 up
- PFKFB2 (6-phosphofructo-2-kinase/fructose-2,6-biphosphatase 2): S466 up
- POGZ (pogo transposable element derived with ZNF domain): S425 up
- RAP1GAP (RAP1 GTPase activating protein): S484 up
- RBM12 (RNA binding motif protein 12): S424 up
- SALL2 (spalt like transcription factor 2): S684 up
- SEPTIN7 (septin 7): T332 up; T426 up
- SMARCC2 (SWI/SNF related BAF chromatin remodeling complex subunit C2): S347 up
- SON (SON DNA and RNA binding protein): S2129 up
- TCOF1 (treacle ribosome biogenesis factor 1): S1378 up
- TRA2A (transformer 2 alpha homolog): T202 up
- TRIM33 (tripartite motif containing 33): S1119 up
- TTC33 (tetratricopeptide repeat domain 33): S197 up

Proteins with sites that go down (47):
- AHSG (alpha 2-HS glycoprotein): S138 down
- ANKRD17 (ankyrin repeat domain 17): S1940 down
- BAZ2A (bromodomain adjacent to zinc finger domain 2A): S1051 down
- BCAS3 (BCAS3 microtubule associated cell migration factor): S480 down
- CCNL1 (cyclin L1): S374 down
- CLASP2 (cytoplasmic linker associated protein 2): S596 down
- CTCF (CCCTC-binding factor): T518 down
- DNTTIP1 (deoxynucleotidyltransferase terminal interacting protein 1): S161 down
- EIF4B (eukaryotic translation initiation factor 4B): S422 down
- EIF4G1 (eukaryotic translation initiation factor 4 gamma 1): S1187 down
- EIF5B (eukaryotic translation initiation factor 5B): S164 down
- EML4 (EMAP like 4): S144 down
- FKBP3 (FKBP prolyl isomerase 3): S152 down
- FNBP1L (formin binding protein 1 like): S295 down
- GPRIN1 (G protein regulated inducer of neurite outgrowth 1): S75 down
- GTF2F1 (general transcription factor IIF subunit 1): T389 down
- IGF2R (insulin like growth factor 2 receptor): S2409 down
- IWS1 (interacts with SUPT6H, CTD assembly factor 1): S720 down
- LARP1B (La ribonucleoprotein 1B): S60 down
- MAP1B (microtubule associated protein 1B): T2034 down
- MAP3K2 (mitogen-activated protein kinase kinase kinase 2): S153 down
- MSL2 (MSL complex subunit 2): S345 down
- MVB12B (multivesicular body subunit 12B): S309 down
- NCOA3 (nuclear receptor coactivator 3): S728 down
- NCOA5 (nuclear receptor coactivator 5): S126 down
- NKAP (NFKB activating protein): S9 down
- NPHP4 (nephrocystin 4): S142 down
- NPM1 (nucleophosmin 1): S70 down
- NSD3 (nuclear receptor binding SET domain protein 3): S585 down
- PAK4 (p21 (RAC1) activated kinase 4): S181 down
- PML (PML nuclear body scaffold): S505 down
- PNPLA2 (patatin like domain 2, triacylglycerol lipase): S404 down
- PPP1R12A (protein phosphatase 1 regulatory subunit 12A): S507 down
- PPP6R2 (protein phosphatase 6 regulatory subunit 2): S771 down
- PSMA5 (proteasome 20S subunit alpha 5): T55 down
- RBM8A (RNA binding motif protein 8A): S24 down
- RBMX (RNA binding motif protein X-linked): S284 down
- SF3B2 (splicing factor 3b subunit 2): S307 down
- SIK2 (salt inducible kinase 2): S576 down
- SLTM (SAFB like transcription modulator): S1002 down
- SNX17 (sorting nexin 17): S440 down
- SRRM1 (serine and arginine repetitive matrix 1): S638 down; S874 down
- SRRM2 (serine/arginine repetitive matrix 2): S1320 down
- TMPO (thymopoietin): S351 down
- TOR1AIP1 (torsin 1A interacting protein 1): S215 down
- TTN (titin): S33614 down
- ZNF609 (zinc finger protein 609): S578 down

Proteins with sites that go both ways (3):
- MAP2 (microtubule associated protein 2): S1534 down; S1782 up
- LARP1 (La ribonucleoprotein 1, translational regulator): S774 up; S548 down
- AHNAK (AHNAK nucleoprotein): S5841 down; S5763 up
